Organism: Homo sapiens
Source: Harmonizome dataset LINCS L1000 CMAP CRISPR Knockout Consensus Signatures
Set type: gene perturbation
Association: gene-gene associations by differential expression of gene A following perturbation of gene B
Measurement: gene expression by L1000 assay

Increased expression (249):
DHRS2, PEG10, STK10, ARPP19, SLC38A1, TLCD3A, BLTP2, TBL1X, MDK, PPP1R13B, MYO5C, CLU, PLAAT3, CYP4B1, ADCY9, PCP4, DHDDS, FHL1, FBN2, IGHMBP2, USP13, DLK1, RELB, TMSB15A, ZNF91,
SERPINB8, RBPMS, THBS4, FZD2, GPC3, KLHL41, BIN1, HSPB8, PDPK1, STC2, TNNI2, MB, TSPAN5, TFPI2, MAMLD1, SIRT3, CKM, TBX3, ACTA1, CHMP4A, PXDN, SGCE, FOLR1, ADRB2, COL4A3,
TNNC2, IL7R, MEG3, CTNNAL1, MYBPC1, FADS3, MYL2, MXRA7, MEIS2, APOLD1, NPY, PNKP, SMAD3, AGR2, TGFBR3, TNS3, MYOT, LPCAT1, NKX2-1, MYBL1, MAGED2, GSTA1, MELK, CD320, GNA11,
SPATA20, TPSAB1, ENO3, ARG2, TNNC1, TARP, H1-0, AMOTL2, BMP2, CRABP2, PENK, GNG11, SERPINH1, EFNB2, ITPR1, ANXA3, MET, CNN3, CARD10, GPX1, PPP1R16B, DPP4, KANK2, TNNT1, RBKS,
TGFBR2, NPTX2, SYNE1, TCIM, SLC7A11, NXN, S100A2, UPP1, HACD1, ABCC3, TSPYL5, GOLGA8A, S100A4, NECTIN3, CD63, MYL1, SETD5, ALDH1A2, G0S2, DCHS1, RHOBTB2, TPBG, BCL2L1, SPINK1, ARMCX3,
DDR2, HOPX, MPC2, PIP4K2A, MFAP4, MYBPC2, CSRP3, KLF6, RNPS1, ABAT, EZR, NYNRIN, DYNLL1, DDOST, KIF5B, ITGA3, GMPR, PTP4A3, PTGIS, MYL11, CSNK1D, CDR2L, GAREM1, ZNF423, RYR1,
ACTN2, VPREB3, CCN3, G6PD, CD52, DACH1, YTHDF1, ADIRF, HSPA1A, CHST15, YAP1, ANKRD11, PMM2, CRK, CLGN, MPRIP, SLC2A6, REC8, TNNI1, BRD4, RFTN1, RGL1, ZNF512B, MYH2, THSD7A,
ATP2A1, AKAP8L, MEOX2, CAMKK2, TTC39A, BHMT2, KIF20A, PELO, IL32, PYGM, CPM, SPAG5, CCDC86, AKAP12, PLAAT1, PLEKHA5, CA3, SETBP1, CLEC3B, GLB1, GPRC5A, SPRY2, BANK1, VEGFA, RYBP,
GGT1, IQGAP2, CAMK1, PLPP3, GRB14, SMPX, ASS1, SFTPB, CLCN4, PSMD8, SYNE3, BCAS4, BEX1, HPGD, NEFH, COL4A6, OSMR, PRKCZ, SH3BGR, TPM3, CHST3, MXD4, ELN, ETNK2, BST2,
TLE2, RNF216, JCAD, ARHGEF12, ETNK1, LGALS1, ZBTB35, GPX7, UBR4, TACSTD2, UCHL1, LMO2, GOLM1, USP11, SRPX2, MAEA, ABHD17A, CLEC2D, SLIT2, IVD, ADORA2B, PTPRG, RAB11FIP5, IL13RA2

Decreased expression (250):
CEBPA, CXCL14, CHP1, THBS2, RB1, POSTN, GRB7, VSNL1, CEMIP, AQP1, SERPINF1, COL3A1, DIPK1A, KRT23, H2AZ2, MYB, LSM5, LUM, FCGBP, S100A8, JCHAIN, CALML3, ALCAM, KLK10, MARCKS,
RARRES1, HSPA2, S100A7, GPX2, C3, CFH, MAP7, IKBKE, F12, S100A9, LPAR6, KLK6, TCN1, CMAHP, RNASE6, SERPING1, AQP3, CXCL12, COL5A2, JAG1, CCP110, TMEM176A, ADAM28, KDM5D, KRT5,
TXNDC9, ACTA2, MAFB, RNASE2, NAB1, PCNA, HAL, SELL, ADD3, PDCD4, CEACAM7, RGCC, AEBP1, HEY1, NTS, MX2, UGT2B15, TMEM176B, POU2AF1, SATB2, GREM1, INHBA, TRIM29, AKR1B10, GPA33,
PADI2, TIA1, RPS5, CEACAM5, ESRP1, SPARC, LXN, SERPINA3, SOSTDC1, MXRA5, CXCL11, NNMT, EFNA1, CD1E, SERPINB3, APOC2, RUBCNL, CD1A, STK38L, VOPP1, SERPINB4, GAS1, GSDMB, FBXO28, COL15A1,
H2AC6, ADA, PKP1, A2M, CXCL10, NDRG2, SDC1, COL10A1, CNN1, FGB, CLC, ADAMDEC1, RNASE3, BGN, COL1A2, CLCA2, CALD1, FABP4, MUC4, CA2, MBOAT2, NFAT5, CAMK2N1, MREG, TFPI,
PELI1, MPO, IRF6, BAMBI, TAGLN, HNRNPA3, F3, BCL11B, EHF, ZIC1, LZTFL1, SKP1, FYB1, AREG, YWHAH, CD4, ST13, DCXR, MYH10, PGAP3, SCGB2A2, SERPINB5, C1QB, LY96, RAB25,
BHLHE41, TARBP1, CFHR2, GPNMB, CKAP4, NOTCH3, CD36, HSP90B2P, LANCL1, DDX1, CD200, MMP11, PRG2, BIK, ASPN, ADGRG6, BACH1, VCAN, APOL1, TIMM22, NPEPL1, EHBP1, DSP, ANKRD46, SCRG1,
CTSK, GMFB, MAN1A2, C1S, SLC1A4, TOX3, UGP2, EIF1AY, HSD17B11, CD1B, SUB1, COBL, CFTR, IFITM1, ZC3H13, GPM6A, TNFSF10, NFKBIE, HDAC9, GABRP, CDH1, STMN2, DSTN, PTPRZ1, CXCL9,
PTPRO, PPP1CB, ARG1, FCER1G, SSX2IP, CBFB, SLC15A2, FGF1, PODXL, PTBP2, CTSS, CLEC7A, SPAST, PIP5K1B, LORICRIN, DDX3Y, BCLAF1, SEMA5A, IKZF1, BCL2A1, ABCA1, FMO4, SOX10, TOMM20, VAV3,
ZG16, RUNX1, LYZ, MMP7, MXI1, RIMBP2, MMP12, EAF2, ANGPT1, DHRS9, ZMYM2, GAL3ST4, SLC1A1, GBP2, TASP1, HNMT, PID1, TNFAIP6, HSD17B6, FOXC1, CDCA4, PRKACB, CHGB, GLDC, ITM2A

Gene list: KCNMB4
potassium channel subfamily M regulatory beta subunit 4. MaxiK channels are large conductance, voltage and calcium-sensitive potassium channels which are fundamental to the control of smooth muscle tone and neuronal excitability. MaxiK channels can be formed by 2 subunits: the pore-forming alpha subunit and the modulatory beta subunit. The protein encoded by this gene is an auxiliary beta subunit which slows activation kinetics, leads to steeper calcium sensitivity, and shifts the voltage range of current activation to more negative potentials than does the beta 1 subunit. [provided by RefSeq, Jul 2008] (NCBI Entrez Gene Database, 27345)
Link: https://ncbi.nlm.nih.gov/gene/27345
